Organism: Homo sapiens
Source: Harmonizome dataset LINCS L1000 CMAP CRISPR Knockout Consensus Signatures
Set type: gene perturbation
Association: gene-gene associations by differential expression of gene A following perturbation of gene B
Measurement: gene expression by L1000 assay

Increased expression (249):
AZGP1, COL6A2, DNAJC12, TIMP3, NFKBIE, VCAM1, SMTN, WT1, CILP, SIRT3, CFB, CD320, DHCR24, NKG7, MMP9, TMEM158, APOD, BEX1, MOK, COL6A3, EMILIN1, MFAP5, MICAL2, XIC, CDKN2A,
CIT, ACADVL, SFRP1, GLS, TSPAN4, QPCT, PEG10, EIF3B, LSS, EML3, TTC39A, NNMT, MFAP2, GZMB, PRSS8, RABAC1, CHI3L1, CXCL12, P4HTM, CLGN, CLDN3, IFITM2, GRIA2, SEMA4C, SRPX,
DLK1, SMAD7, MB, PENK, SOX9, LRRC15, COMP, PRKCZ, MPRIP, CCL5, DNAJA3, FASN, AKAP8L, TIMP1, PLAT, ABHD17A, CEL, GZMK, LTBP2, SCG5, SCUBE2, ARID4B, COL6A1, TUBG1, PLXNC1,
PRF1, PDLIM2, CPB1, MUC16, XYLT1, AGR2, LDOC1, LGALS1, ESR1, SLC75A1, VGLL4, REEP1, TGFBI, SEZ6L2, TSPAN13, CCDC92, KEAP1, PXDC1, RERE, GAS1, TPSAB1, MAGED1, CST7, DVL1, LY6E,
CLU, LMNB2, C1S, DUSP2, STUB1, TXNDC9, BEX3, RNPS1, PACSIN2, NFE2L2, DNAJB6, CEP15, ZFP36L1, AMH, PDGFRL, CLDN4, STK10, C1QB, NBL1, SERPINE2, TBC1D16, CDK19, COL3A1, INPP5A, PLAGL1,
CD151, PFKM, MXRA7, SGCE, OSBPL10, GEM, DHCR7, RAPSN, VKORC1, TOMM34, NT5DC2, CRISPLD2, TGFB1I1, PDLIM3, PLCB1, GPD1L, CYP1B1, H1-0, RTN1, ANPEP, TARP, GZMA, NPY, TMEM106C, APMAP,
POLD2, AKR7A2, DRAP1, AMIGO2, BNIP3, LONP1, PTGDS, SLC37A4, AGT, DYNLL1, CENPB, PIN1, SDF4, HMG20B, ELN, ENPP1, HMGCS1, NKX3-1, CST3, TXLNA, SMARCA4, ICMT, LOC283683, CHST12, SERPINF1,
SPRY1, CCL4, SEC24C, VARS1, PLD3, CDR2L, TSPYL5, PRKAR1A, PLIN2, SERPINH1, SUCO, TBC1D9, MLPH, CANT1, PDLIM7, TGFB1, KLHL21, IGFBP4, PLXNB2, SRC, ABCA2, POMGNT1, LUM, CCNE1, KCNK3,
C1QA, SLC38A1, FAM50A, POLR2L, PLEKHF1, SYNE1, XCL1, RUNX3, STK26, SLC44A4, PNPLA6, PPIE, SPEN, AP3D1, SLC25A1, EXOSC4, TRPM4, PMPCA, GZMH, CTSK, ACTN1, TRIO, ATG4B, FSTL1, NOTCH2,
KCTD5, C1R, YKT6, OXTR, TBC1D9B, BIN1, ATP13A2, FIS1, SNRPB, TMEM109, TRIM37, LGALS3BP, ELAC2, OBSL1, B3GAT3, BASP1, TNS1, RBPMS, FCER1A, CDC34, LAPTM4B, ARPC1B, SUB1, CUL7

Decreased expression (250):
RPS4Y1, CXADR, EIF2S3, SCD5, CHP1, SPRR3, CXCL8, TNFSF10, ADI1, OPHN1, MAL, RCBTB2, FABP7, ADM, CTSS, KDM5D, CAV2, RGCC, EDN3, MMP12, CRK, KRT13, ERAP2, KCNJ15, GNA13,
AKR1B10, PBX3, NEBL, KLF6, EIF1AY, FERMT1, S100A7, SPINK1, PLPBP, CDH1, CHEK1, KRT6A, SPRR1B, IVNS1ABP, WSB1, HACD3, CD1B, LRP4, PMAIP1, KCNJ16, PERP, TADA2A, ME2, EFEMP1, F2RL1,
GPX2, WFDC1, AK4, PODXL, ABHD17B, RSL1D1, RDX, ITGA6, ACKR3, SLC2A3, NPIPB3, MME, CHMP1B, OSTF1, NPM1, NPR3, SAT1, H1-2, ANOS1, MXI1, ESRP1, ZNF589, ADD3, TRAM1, ELL2,
SERPINB1, RBBP4, DMTF1, TLR4, GPRC5A, EIF5, CNOT4, MXRA5, MIR22HG, DEFB1, EDN1, CSTA, EXOC5, FZD1, CD1E, ZNF195, SLC7A7, RGS5, ANXA10, YIPF5, CD52, CLCA4, TFRC, TCTN2, NEAT1,
LGALS4, FDX1, MAT2B, RNF128, CSNK1A1, ZNF665, RPL14, MYO1B, UBXN7, RAB11FIP1, DDX3Y, KLF4, LPAR6, SERPINB4, CD1A, ID3, TREM1, CXCL5, DKK1, S100A2, FZD5, BHMT, LITAF, MPO, TAF9B,
VDAC1, DUOX2, OXA1L, MAOA, SERPINB5, SSR3, SLC25A6, LY6D, MECOM, ASH2L, ZNF430, CCL14, AZIN1, LAMP3, EGLN3, MAP2K6, SNAPC3, MATR3, EAPP, FKBP5, PTBP3, LRRN3, PDIA3, HEY1, CES1,
PPIG, GTF2H2B, MGP, PADI3, EGR1, SPRR2B, UQCRC2, EHF, CANX, PPP6C, GULP1, ASAP1, AKAP12, CAST, SPRR1A, ABCG2, TLR5, CRABP1, RIOK3, SLC16A1, EIF3E, ANKS1B, MID1, AGPS, PIR,
TMEM50B, SNCAIP, SCAMP1, ARHGAP32, PTGES3, CGGBP1, DDR2, NSA2, PDE4B, SLC1A1, CES3, CFD, CA9, FCGBP, IL1RN, CHRNA3, CD55, CYP4B1, CREM, CASP2, KLF3, ATP1A2, SNHG14, LRRFIP1, PTHLH,
CEACAM6, PAPSS2, SRSF5, CHPT1, CTNNAL1, PNO1, STOM, CLDN8, HEBP2, RHCG, PABPC3, ZNF281, DSTN, SAMHD1, KRT5, DAZAP2, DHRS9, ACOT9, IRS2, CD59, DNTT, GSTT1, TSHR, MPHOSPH8, PRPF4,
DUOX1, DNAJB9, ACADL, NR4A2, HSPD1, H2AZ2, TFPI, SALL1, PRNP, ERP44, NMRK1, CTSE, RMND1, SLC7A11, ADPRM, COL4A3, ZNF528, SERPINB9, PAK1, CSRP3, ALDH5A1, PIPOX, ANGPT1, EPCAM, CALML3

Gene set: TRPV4
transient receptor potential cation channel, subfamily V, member 4. This gene encodes a member of the OSM9-like transient receptor potential channel (OTRPC) subfamily in the transient receptor potential (TRP) superfamily of ion channels. The encoded protein is a Ca2+-permeable, nonselective cation channel that is thought to be involved in the regulation of systemic osmotic pressure. Mutations in this gene are the cause of spondylometaphyseal and metatropic dysplasia and hereditary motor and sensory neuropathy type IIC. Multiple transcript variants encoding different isoforms have been found for this gene. [provided by RefSeq, Apr 2010] (NCBI Entrez Gene Database, 59341)
Link: https://ncbi.nlm.nih.gov/gene/59341
